Gene list: CRCGN013_HEPG2_24H:N01
Species: Homo sapiens
Database: Harmonizome dataset Carcinogenome Chemical Perturbation Carcinogenicity Signatures
Description: chlorobenzene 39.6 um perturbation at 24 h in HEPG2 (Carcinogenome)
Set type: small molecule perturbation
Association: gene-small molecule perturbation associations by differential expression of gene following small molecule perturbation
Measurement: gene expression by L1000 assay

Increased expression (26):
ABCC5, SSBP2, HLA-DMA, CHMP6, NUDT9, NOSIP, LRP10, CXCR4, DDX42, SFTPB, RFNG, MAP7, NSDHL, CHEK2, SERPINE1, TREM1, UBR7, STIMATE, CLPX, TBP, MAPKAPK5, PLOD3, CPVL, PRKCH, ANKRD17,
RBKS

Decreased expression (21):
- IARS2 (isoleucyl-tRNA synthetase 2, mitochondrial)
- SLC7A5 (solute carrier family 7 member 5)
- CCNB2 (cyclin B2)
- KDM3A (lysine demethylase 3A)
- TCFL5 (transcription factor like 5)
- NGRN (neugrin, neurite outgrowth associated)
- CCP110 (centriolar coiled-coil protein 110)
- ST6GALNAC2 (ST6 N-acetylgalactosaminide alpha-2,6-sialyltransferase 2)
- ATP6V0B (ATPase H+ transporting V0 subunit b)
- DERA (deoxyribose-phosphate aldolase)
- CRK (CRK proto-oncogene, adaptor protein)
- ALDH7A1 (aldehyde dehydrogenase 7 family member A1)
- ZFP36 (ZFP36 zinc finger CCCH-type)
- PCNA (proliferating cell nuclear antigen)
- VDAC1 (voltage dependent anion channel 1)
- PSME3IP1 (proteasome activator subunit 3 interacting protein 1)
- CCNB1 (cyclin B1)
- PPDPF (pancreatic progenitor cell differentiation and proliferation factor)
- TLR4 (toll like receptor 4)
- BCL2A1 (BCL2 related protein A1)
- TAF1 (TATA-box binding protein associated factor 1)
